Experiment: TCF21 SIRNA HCASMC HUMAN GSE44461 RNASEQ DOWN
Species: Homo sapiens
Database: ChEA3 benchmark signatures
Content: genes that go down after a single transcription factor is knocked out, knocked down or overexpressed (GEO study)

Genes (506):
LIMS1, SPTBN1, COPB2, RPL13A, GFPT1, S100A6, ADGRL4, TGFBR2, MMP1, DNAJC3, STAT1, PXDN, ARPC3, COX7C, VCP, RALA, RPS6KA2, OSTC, CTSC, TAX1BP1, ZNF638, HNRNPA1, VEPH1, MYO1B, SPART,
FTL, HNRNPU, RSL1D1, ZNF354B, RPL27, CREG1, XPC, EIF2S2, CCT8, EIF4G1, CFL1, DSEL, CDR1, NUMA1, RPS10, VPS41, GLIPR1, EEF1B2, EEF2, BAZ1B, TPM4, EEF1D, AKT2, TMED2, CYB561A3,
FAM114A1, SEC62, ADD3, UCHL1, SEC11A, TXN, EIF3H, RPS25, RPL22, PSMC1, RPL32, ABCA1, RPL34, GARS1, PRKAA1, HSP90AB1, USP9X, CCPG1, CDH2, OSBPL8, KPNB1, MYL12A, ERBIN, ERP29, NUCKS1,
IGF2R, SMC6, TNFAIP6, ECPAS, GOLIM4, CUL5, TXNRD1, EIF4A1, FSTL1, CLTC, CCT7, DDB1, EWSR1, MACF1, HDGF, RPL10A, BTN3A3, SVIL, KCTD12, POSTN, RPS27L, LNPEP, CTNND1, RPS23, ITGB1,
MT-CO1, BNIP2, JAK1, PRKDC, TBCA, DPYSL2, LACC1, CTTN, PLIN2, ANXA5, HDLBP, SEMA3C, CSDE1, NBPF14, UQCRH, RPL41, H3-3A, AGPS, AKAP11, GHITM, TPM2, NABP1, CALM2, RCN1, C1QBP,
SEPTIN7, FUT8, HSP90AA1, IGFBP7, FRMD6, TMEM123, CCT6A, SLC39A14, RANBP2, SEPTIN6, COL8A1, RPL35A, UBC, RPS15A, GOLM2, YWHAZ, SPTAN1, MCFD2, TPR, RBM3, CAPN2, VCL, NRP1, B2M, CSNK1G3,
ZNF117, LAMB1, FLNB, NAP1L1, MDM2, MMP3, RBMS1, HNRNPH1, HSD17B4, MYL12B, ACTG1, RPL36AL, TTC3, CDC37, UBAP2L, BCAT1, POLR2B, GDI2, CALU, CYCS, PIK3C2A, RPL37A, ERLEC1, YBX1, PALM2AKAP2,
ANKRD13A, NRSN1, ANXA1, UBE2H, XRN2, GALNT2, ACTR3, ARPC5, SRP14, RPS4X, HNRNPH2, RPL35, ADAM10, IARS1, SQSTM1, CALD1, MIA3, MPZL1, RRAS2, PRSS23, DSTN, ALDH1A3, TMEM134, ABCA6, CCT5,
MTRNR2L10, SLC7A2, SPAG9, NDUFS5, YES1, ITGBL1, XRCC5, GXYLT2, CLIP1, CANX, SEL1L, EPRS1, PDGFRA, ARMCX3, PRPF40A, RBFOX2, EIF3G, USO1, RRBP1, C1S, SOD2, SRSF1, RPS27, IPO7, EEA1,
IL6ST, USP22, PRDX1, IQGAP1, HSPA9, ATP5PD, CD63, AKAP9, OLA1, NACA, HS3ST2, TPM1, STC2, MAN1A1, HADHA, RPL19, RPS24, CCDC50, TFPI, RPL6, NME2, CAPRIN1, BPNT2, COPB1, CHMP5,
UBA52, RPS6, HMCN1, SET, CALM3, CAP1, LDHB, HOMER2, SEC31A, FAP, UBB, SAR1A, PAPSS2, MTRNR2L1, ABCA9, DNAJA1, VAPA, MTRNR2L12, HNRNPF, UGGT1, TLE4, ATP2C1, PSMD2, ATP5F1A, RSL24D1,
MTRNR2L8, RPL21, SLC4A7, EEF1G, MESD, HSPA4, MT-ND4, RPS11, TNPO1, EMP1, DYNC2H1, RPL30, PGD, ATM, OS9, DHX9, C3, AARS1, NCKAP1, CXCL8, EIF3E, MRFAP1, TSPAN3, EIF3C, RPL14,
CAB39, TNPO3, GOLGB1, EIF6, LRPAP1, LGR4, XPOT, COL3A1, LUM, HNRNPDL, TMSB4X, CCL11, NARS1, AP2M1, TPT1, NQO1, TAOK1, PLSCR4, EIF4A2, PDIA6, RPL3, DPP4, SEC61G, COX6C, PPP1CB,
WDR74, EIF4G2, NCOA4, RPL23, RPL11, BROX, ARHGEF12, RPS3A, CCDC80, GBE1, MTHFD2, TOR1AIP2, PSMA4, RACK1, DDR2, MT-CO3, WTAP, CFH, SUMO2, EID1, MT-CYB, TMSB10, GLS2, PPFIA1, SAP18,
TCEAL9, EEF1A1, MYL6, DST, SERPINE2, ADAMTS1, MLEC, RPL37, DYNC1I2, SLC9A7, CLDN11, TUBA1B, ITGB1P1, LTBP1, HNRNPR, BICC1, PTMA, CXCL1, LAPTM4A, RPSA, SCARB2, OPTN, MCL1, GPNMB, SEPTIN11,
SKIC3, RTN4, SF3B1, PSD3, DCTN1, GASK1B, SFPQ, TUBA1A, RND3, IDH1, RPS7, ADD1, TRIO, NPM1, PKM, HMGB1, EPB41L2, LIMA1, PAPPA, GOLGA4, MT-ATP6, VPS13C, HNRNPA2B1, MSN, NFIB,
AKR1C1, TLN1, HSPA8, MAP4K3, HNRNPK, ZBTB20, DCN, PTX3, ACTB, DNAJC10, SSB, FNDC3B, MMP2, CCT3, RPL7, SOD1, GNG11, ACO1, STT3B, MATR3, ARL6IP5, RPLP0, FXR1, MAP4K4, LHFPL2,
ADH5, MFAP5, CCND1, MTRNR2L6, SERINC3, THRAP3, RAD23B, ARHGAP29, RPS20, SART3, PAFAH1B2, FAT1, LPP, RPL4, TMEM263, ANXA6, RPL17, NONO, APP, PFDN5, RAB1A, CCDC90B, NRCAM, EDEM3, EIF2S3,
TMED7, MYH9, TPM3, KTN1, GLRX, KIF1C, TALDO1, SMN2, FLNA, NUCLEOLIN, FTH1, ACTN4, HECTD1, DYNLL1, CLIC1, CXCL5, EIF4B, SLC39A6, ITGAV, PTGR1, CHD2, AHR, UQCRB, PPIA, CHCHD3,
RPS17, PARK7, CTSL, IFI16, DBN1, IPO5, CDH11, CXCL6, SSR3, SRSF11, SERINC1, SLC39A8, DDX5, CD44, TMX4, SLFN5, NAMPT, RPL26, METAP1, SETD7, ATP5F1E, SLC7A11, ADAM9, VCAN, ATRX,
RPL12, ARHGAP18, TMEM165, PTPN11, RPL5, ENO1
